Gene list: Brequinar
Species: Homo sapiens
Database: Enrichr library LINCS L1000 Chem Pert Consensus Sigs
Set type: genes differentially expressed after treatment with a drug or compound
Resource: https://maayanlab.cloud/sigcom-lincs/#/Download

Up-regulated or higher (245):
FASTKD5 GSDME VKORC1 SPON2 GNB2 MSRB2 ETS2 RTN1 ENPP1 TSPO RHOB PRR7 AKR1C1 DDB2 LAMP5 PARP2 ECM1 PDLIM3 TM7SF2 NEU1 QPRT ALDH4A1 HACL2 PFKL MAGEF1
MFAP2 RPS27L CRISPLD2 SLC25A1 AR CEBPA SLC10A3 LXN PEPD GRN CST3 ATP6V0E2 LDOC1 IFI30 ACADVL TMEM147 MRPS2 AP1G2 PMEL IMPA2 TRAPPC3 MAMLD1 IER5 ENO2 PDGFRL
LAT2 LGALS2 REG3A TYK2 IFI35 S100A11 GAA SESN1 CXCL12 HNRNPH2 CCP110 REG1A BLCAP SNCA TNIP2 APMAP PRSS23 CXADR DHRS2 TTC39A REEP1 SLC6A8 CDKN1A FADS2 FOSL2
TAF10 PRAF2 VAMP1 SHOX2 ARPC1B LOXL2 CDH1 CARHSP1 ABCB6 TP53 MARCKSL1 CAPG CXCL14 DSP SNAP25 JUND RABAC1 PPIC TYMS TKTL1 ILK KANK2 CLTB LMNA HLA-B
AKR7A3 IRF7 RADX GNB5 HLA-C CYB5R3 GABARAPL2 DDAH2 FDXR ETFB MICB ZMAT3 HLA-F NINL ATOX1 UCP2 POLD4 SCGB2A1 AKR1C3 ABCC5 ALDOC CSTB GSTM3 AOX1 BST2
PROCR NDUFA1 NPC2 RARRES2 TMEM230 ALDH1A1 NINJ1 PRKCI RHOC NQO1 MAGED1 ABHD14A CDK2AP1 MBOAT7 MFAP5 APOL2 ZSWIM8 ASPH S100A4 PDLIM2 MLF2 TNFRSF10B ELP5 MTCL1 TIMELESS
KRT10 ADA HMGB3 ANKRD10 CD36 TP53I3 RAB3B GPX1 UBR7 FABP4 MT2A CD9 PEA15 ZFP36L1 PAX6 ANXA4 PERP ADAMTS5 FAM131A BTBD3 CCNG1 TAX1BP3 SCGB2A2 BAX ME3
SCAND1 ARHGAP1 HCFC1R1 TMED9 TXNIP TUBB4B TMT1A AKR1A1 CCL21 HSPB1 LIG1 MTMR11 KRT8 GSTT1 IFITM3 QPCT G6PD ATP1B1 PSMB9 WSB1 MDK ASF1B CRABP2 BASP1 ORAI3
LAGE3 PLCB3 S100A10 PLAC8 POLR2L SLC25A4 RHOBTB1 DDT DEGS1 RAD51C VPS16 LOX TBC1D9 IFITM2 AMDHD2 ABHD6 SELL REG1B SCG2 CLU ANGPTL2 ATF3 MAGEA1 THBS2 TMEM45A
AHCYL1 CAMK2N1 TUBB2A CCDC92 ISG15 GPX3 IRF9 PSAP UBE2A ALDH3B2 HERC5 AKR7A2 MVP LRRC15 SFXN3 CDK1 ICMT AAMDC IFI6 SCML1

Down-regulated or lower (237):
ACTC1, ACTG2, ADGRL2, ADK, ADO, AGPAT5, ALOX5AP, ANAPC1, ANAPC10, ANKRD17, ANXA1, ANXA3, ARHGAP15, ASCC3, ASNS, ATF1, ATF4, ATF5, ATF7IP, ATMIN, ATP5F1C, ATP6V1C1, AUTS2, AXIN1, AZIN1,
BCAT1, BPGM, BPHL, C7, CALB1, CAPN6, CAV1, CAV2, CCNB1, CCNC, CD69, CDC27, CDK19, CEACAM6, CHD7, CHD9, CHEK1, CHI3L2, CHMP4A, CIRBP, CLEC5A, CNOT1, CNOT4, COL2A1, COPS2,
COPS5, CRABP1, CREB3L2, CSGALNACT1, CSTF3, CXCL3, DAP3, DDX10, DENND1B, DLAT, DLK1, DNAJB6, DNAJB9, DOCK4, DOCK9, DPYD, E2F5, EIF2S1, EIF3A, EIF3H, EIF3J, EIF5, EIF5B, ELMO1, EN1,
ERG, ESRP1, FAR2, FNDC3B, FUT8, FXR1, GALNT7, GDI2, GFPT1, GOLT1B, GPM6B, GPR37, GPRC5A, HSD17B12, HSP90AB1, HSPA13, HSPA6, HSPA8, HSPH1, IFRD1, INTS3, ITGA6, KCNN4, KIF2A, KLHDC10,
KPNA4, KRCC1, KRT15, KRT81, KYAT3, LAMA4, LMAN1, MAL, MAP4K4, MAPKAPK5, MBNL1, MDN1, ME2, MEF2A, MEX3C, MIA, MMP12, MMP9, MNAT1, MRPL12, MS4A3, MTHFD2, MTREX, MYC, MYH11,
NAA15, NCALD, NDC1, NDNF, NEDD9, NES, NIPBL, NMD3, NMRK1, NRP1, NTRK2, NUDCD3, NUP205, ODC1, OLA1, OLFM4, ORC5, PCMT1, PDGFC, PDSS2, PENK, PFKP, PGBD5, PIBF1, PLK1,
PLPP3, PLPPR1, PMP2, PNO1, POT1, PPP1R12A, PPP2R5C, PPP3CA, PRKCA, PSPC1, PTPRZ1, PUS7, QKI, RAP1GDS1, RASA1, RBM3, RGCC, RMND1, RNF111, ROBO1, RPRD1A, RPS26, RREB1, RRP15, RSL24D1,
RTCA, S100B, SATB2, SCEL, SCGB1A1, SCRG1, SEC24B, SELE, SELENOF, SERPINB1, SERTAD2, SLC12A2, SLC39A8, SLC7A1, SMC4, SNX13, SORBS2, SPRY2, SPTAN1, SRGN, SRP72, STAR, STC2, SYNCRIP, SYT1,
TAB2, TARBP1, TASOR2, TBL1XR1, TCERG1, TCF12, TCF21, TFRC, THSD7A, TIMM13, TLE1, TM4SF1, TMEM131, TMEM87A, TMSB15A, TRIM24, TRIP12, TRPS1, UBE3B, UBR5, UCHL5, UPF2, USP10, USP15, VEGFA,
VPS13B, VWA8, VWF, WDR12, WFDC1, YME1L1, ZC3H13, ZNF277, ZNF451, ZNF804A, ZNHIT6, ZZZ3
